# Nisoldipine

Organism: Homo sapiens
Source: Harmonizome dataset DeepCoverMOA Drug Mechanisms of Action
Set type: drug perturbation
Association: gene-small molecule associations by differential expression of gene following small molecule perturbation
Measurement: protein expression by mass spectrometry

High expression (100):
NR1D2, PHF13, GGT1, WDR90, NUCB2, ZNF484, PCBD1, GIN1, ZNF100, CYP24A1, ZNF431, TMEM222, ZFYVE26, DIABLO, MAZ, WHAMM, ADIPOR1, REPIN1, TYK2, TREX1, PRELID3B, MT2A, ZNF324, INHBA, SERPINC1,
CRLF1, TIMCC, MARK2, PDSS1, HYCC1, MARCHF7, ZNF33A, MLLT6, HRAS, SLC71A2, KIAA0513, SEZ6L2, BSDC1, RAD54L, DNAJC22, STYK1, PCK2, LMO4, TWSG1, CCDC14, MCFD2, CRADD, LRRC45, DHRS2, BRF2,
RNF166, UPP1, ZNF669, METRNL, IFI30, TOP1MT, HAUS7, SPHK2, NADK, PEX5, SDCCAG8, CYBA, GPRC5B, NR1H2, R3HDM4, LRFN3, ZNF646, TMEM98, SS18L1, C12orf57, CCNF, ARHGEF39, CDCA3, ZNF286B, RPS6KB2,
NR2C2AP, KAT5, HSP90AB3P, GRHL1, SPRYD3, HMBOX1, AP4B1, AASDH, FURIN, SUPT7L, OFD1, FANCG, GIGYF1, COA4, TPM4, IKBKG, ZNF268, ZNF267, AMOT, SPC24, NEIL3, LTBP1, ABCA2, SYTL3, RFWD3

Low expression (98):
MSL3B CDC42EP3 JAG1 APOE GREB1 TM7SF2 ZNF740 ATP13A2 UNC80 RNF145 FDFT1 RARG ANGPTL4 ALDOC ATF3 TNNC2 TMEM11 TTC17 SCD MSMO1 SYK DOCK11 JUN PIGH ZNF92
GGACT FBXL2 PDE4B RIPK4 KDM4B ST6GALNAC4 HMGCS1 XRCC5 DEF8 EPB41L5 COQ10B TMEM39B UBE3B TSPAN15 TACSTD2 CSGALNACT2 IL27RA NFATC2 NBEAL1 NFKBIL1 SLC39A11 ACSL3 SLC6A6 SNX16 ERICH5
PRRG1 MT-ATP6 KDM3A PLEK KIF21B FRMPD1 ETS2 SC5D COMMD9 CDKN1A TTC39A CCN3 IRF9 TMEM9 CACNA2D2 SLC25A30 FBXW2 ZNF490 PRR36 S100A10 SIGIRR IREB2 MAFF DLG1 CELSR2
NIPSNAP3A P4HA1 CAMKMT ZNF414 FAM199X CNTN1 IDI1 PRMT6 SPATA2L OASL CLSTN3 ABHD3 GMCL2 SQLE FTH1 FXN DOCK3 CYP1A1 CISD1 CRIP2 FADS1 LPCAT3 LCP1

Link: https://pubchem.ncbi.nlm.nih.gov/compound/4499
